SRT3025 cKit+ Sca1+ Lin- cells (KSL) GSE60941
Mus musculus, Enrichr library RNA-Seq Disease Gene and Drug Signatures from GEO

Study: GSE60941
Set type: genes differentially expressed between conditions of a GEO RNA-seq study
Resource: http://www.ncbi.nlm.nih.gov/geo/

Up-regulated or higher (497):
2410002F23Rik, 5031439G07Rik, Shfl, Abca1, Abcg1, AC149090, Acap1, Acin1, Aco2, Acox1, Actg1, Adam11, Adamts10, Adcy7, Adgrg1, Adgrl4, Adipor2, Aff3, Akap8, Akap8l, Aldh2, Aldoa, Als2cl, Ampd2, Anapc5,
Ankrd10, Anks1, Appl2, Arap1, Arf3, Arglu1, Arhgap4, Arhgap45, Arhgdia, Arhgef1, Arid1a, Arid1b, Arpc1b, Arpc2, Atf7, Atp13a1, Atp13a2, Atp2a3, Atxn2l, B2m, Bag6, Bahcc1, Bcl11a, Bcl9l, Bin2,
Brd2, Brd4, Calm3, Capn5, Cbx6, Ccdc88b, Ccnl1, Ccnl2, Cd24a, Cd37, Cd74, Cdc37, Cdk17, Cdkn1a, Celf2, Chd3, Cic, Cish, Ciz1, Clasrp, Clk1, Clk4, Cmtm7, Copg1, Coro1a,
Coro7, Crebzf, Csf3r, Csnk1d, Cst3, Cux1, Cxcr4, Cxxc5, Dalrd3, Dcaf8, Ddit4, Ddx17, Ddx39b, Ddx5, Ddx6, Def8, Dennd1c, Dennd4b, Dgkz, Dnah8, Dnajb1, Dntt, Dot1l, Dtx3, Dynlt1b,
Eeig1, Egfl7, Egr1, Ehmt2, Eif3f, Eif4a1, Eif4a2, Eif4g1, Eif4g3, Eif4h, Eif5a, Elf4, Emb, Eng, Erdr1x, Erg, Ern1, Ewsr1, Fam107b, Fam193b, Fasn, Fau, Fcho1, Fermt3, Fes,
Fkbp4, Fkbp8, Flii, Flot1, Flt3, Fmnl1, Fnbp4, Fosl2, Foxo3, Fth1, Ftl1, Fubp1, Fus, Fxyd5, G3bp1, Gaa, Gabarapl1, Ganab, Gcn1, Gdi1, Gdpd3, Gfi1, Gigyf1, Git2, Glo1,
Gltp, Uba52rt, Gm15427, Gm20605, Gm21092, Rps7-ps3, Gm9843, Gnai2, Gnas, Gnb2, Gpr171, Gpx1, Gramd1a, Grik5, Grk2, Gse1, Gtpbp2, H2-D1, H2-DMa, H2-Ob, H2-Q10, H2-Q4, H2-Q5, H2-Q6, H2-Q7,
H2-T23, H2ax, H3f3b, Hcls1, Hdac7, Hip1r, Hk1, Hk2, Hk3, Hlf, H13, Hmgcr, Hnrnpa0, Hnrnpa2b1, Hnrnpa3, Hnrnpc, Hnrnph1, Hnrnpk, Hnrnpu, Hoxa9, Hsp90b1, Hspa5, Hyou1, Idh2, Igf2r,
Igha, Ighm, Igkc, Ikbkb, Ikzf1, Il17ra, Impdh1, Inpp5d, Ints1, Ip6k1, Irak1, Irf1, Irf2, Itm2b, Ivns1abp, Jak3, Kif21b, Kit, Klf10, Kmt2a, Kmt2b, Laptm5, Larp1, Ldb1, Ldlr,
Leng8, Lims1, Lman2, Lmo2, Lrch4, Lrp10, Ltbp3, Luc7l, Luc7l3, Lyl1, Macroh2a1, Man2a2, Man2b1, Map2k2, Map4k2, Mapk8ip3, Mast3, Maz, Mbd6, Mcl1, Mdm4, Mef2d, Meis1, Mepce, Tmt1a,
Mfng, Mideas, Midn, Mink1, Mlec, Morf4l1, Mpl, Mprip, Mrtfa, Msi2, mt-Atp6, mt-Co2, mt-Co3, Myc, Myl10, Myo18a, Myo1f, Nbeal2, Nckap1l, Ncor2, Neurl3, Nfe2, Nfkb1, Nfya, Nisch,
Nkx2-3, Noc2l, Nop56, Notch1, Notch2, Npepl1, Ca2, Nrros, Nwd1, Nxf1, Oaz1, Ogt, P4hb, Pabpn1, Padi4, Parvg, Pcbp1, Pcnx3, Pde4b, Pdia3, Pdia6, Pear1, Per1, Pfn1, Pglyrp2,
Pgr, Gpi1, Pik3cd, Pim1, Pkd1, Pkn1, Plcb2, Plcg2, Plekho2, Plppr3, Pnisr, Polr2a, Ppan, Ppia, Ppp1r9b, Ppp5c, Ppp6r1, Prdx2, Prdx6, Preb, Prpf38b, Prrc2a, Prrc2b, Prrc2c, Psap,
Psd4, Psmb8, Psmb9, Ptbp1, Ptk2b, Ptp4a3, Ptpn18, Ptprc, Ptprcap, Ptpre, Ptprs, Rab11b, Rab43, Rac2, Rai1, Ran, Rasa4, Rasal3, Rasgrp2, Raver1, Rbm38, Rbm5, Rcc2, Rere, Rgl2,
Rgp1, Rgs1, Rin3, Ripor1, Ripor2, Rmnd5b, Rnf44, RP23-179K7, Rpl10, Rpl10-ps3, Rpl10a, Rpl13, Rpl13a, Rpl14, Rpl15, Rpl18a, Rpl23, Rpl23a, Rpl27-ps3, Rpl28, Rpl30-ps9, Rpl36, Rpl37rt, Rpl6, Rpl7,
Rpl7a, Rplp1, Rplp2, Rpn2, Rps10, Rps13, Rps14, Rps15, Rps16, Rps21, Rps27, Rps28, Rps29, Rps7, Rps8, Rps9, Rsrp1, Safb, Safb2, Sbf1, Scd2, Sec24c, Sec61a1, Selplg, Serp1,
Sesn1, Sf1, Sfi1, Sfpq, Shisa5, Sik1, Sipa1, Slc18a2, Slc25a22, Slc25a3, Slc25a37, Slc38a10, Slc38a2, Slc3a2, Slc44a2, Smarca4, Smarcc2, Snd1, Snrnp70, Snrpb, Son, Sox4, Sp110, Spen, Spi1,
Spn, Spns2, Srebf1, Srebf2, Srrm2, Srrt, Srsf1, Srsf11, Srsf2, Srsf3, Srsf5, Srsf6, Stt3a, Stx16, Stxbp2, Sugp2, Sun2, Surf4, Szt2, Tagln2, Tap1, Tap2, Tapbp, Tardbp, Tbxas1,
Tcf25, Tcf3, Tcirg1, Thbs1, Tia1, Tie1, Tkt, Tle3, Tle5, Tln1, Tmbim6, Tmem181a, Tmem181b-ps, Tmem259, Tnrc18, Trp53, Tpm3-rs7, Tpt1, Trim28, Trrap, Tsc22d3, Tspan13, Ttyh3, Tubb4b, Txnip,
U2af2, Uba1, Uba7, Ubr4, Ulk1, Unc13d, Usp19, Utrn, Vars1, Vasp, Vcp, Vgll4, Wdtc1, Ywhae, Ywhaq, Zc3h7a, Zfp36l2, Zfp608, Zgpat, Zmiz1, Znrf1, Zyx

Down-regulated or lower (497):
Garre1, Acaca, Actb, Adgrg3, Afap1l1, Aff4, AI314180, Akap13, Akap9, Akr1a1, Akt3, Amfr, Anapc1, Ankrd12, Ankrd13a, Anp32b, Anxa1, Apaf1, Apc, Apex1, Arfgef1, Arhgap35, Arid4b, Arih1, Art4,
Asap1, Ash1l, Asnsd1, Atad2, Atad5, Atl3, Atm, Atp13a3, Atrx, Baz1b, BC005537, Bod1l, Bpnt2, Brca1, Brca2, Btaf1, Btf3, Bzw1, C2cd3, Cables1, Calu, Caprin1, Capza2, Casp8ap2, Cbfb,
Cbx5, Ccdc50, Ccnd2, Ccni, Ccr2, Cct2, Cct8, Cd274, Cd48, Cdc42bpa, Cdc45, Cdca7, Cdk6, Cenpe, Cenpf, Cep128, Cep192, Cep350, Cggbp1, Chaf1a, Chd4, Cilk1, Cited2, Cltc, Cnot1,
Cnot2, Cnot6, Cnot6l, Coa5, Copa, Cpd, Cpt1a, Crebrf, Csde1, Csnk2a1, Csrp1, Ctnnd1, Ctse, Ctsg, Cul1, Nopchap1, Dapp1, Dcp2, Dctn4, Ddb1, Ddx1, Ddx3x, Dek, Dennd4a, Deptor,
Dhfr, Dhx9, Dicer1, Dmxl1, Dnmt1, Dock1, Dock11, Dock2, Dpp8, Dpy19l1, Dtl, Dtnbp1, Dtx3l, Dusp6, Dync1h1, Eef1b2, Eef2, Efcab14, Eif2ak2, Eif2s3x, Eif3a, Eif3c, Eif4a-ps4, Eif4b, Eif4g2,
Eif5, Elk4, Emilin2, Eml4, Epb41, Erbin, Etv6, Ezh2, Fads1, Fam111a, Fam13b, Fen1, Fkbp5, Fnbp1l, Fnip1, Gabpb2, Galc, Galnt1, Gapdh, Gatad1, Gcnt2, Gda, Gimap6, Glg1, Gm10123,
Gm10182, Gm10273, Gm10288, Gm10359, Atp6-ps, GM11518, Gm12191, Gm12671, Gm12918, GM13225, Gm13456, Gm14150, Gm15387, Gm15459, Gm15500, Gm15501, Gpi-ps, Gm20716, Gm21596, Gm28438, Gm28661, Gvin2, Gm4366, Gm45140, Gm4631,
Gvin-ps6, Ppp1ccb, Gm5641, Ncoa4-ps, Gm8355, Rps27a-ps3, Zfp966, Gvin4, Gpr65, Gsk3b, Hdgfl3, Heatr5a, Hectd1, Hells, Hmgb3, Hnrnpa1, Hsd17b12, Hsp90aa1, Hsp90ab1, Hspa8, Hspa9, Hsph1, Huwe1, Hycc1, Ifi203,
Ifi44, Ifitm1, Ifitm2, Ifitm3, Ipo5, Ipo9, Iqgap1, Iqgap2, Irf9, Irgm1, Itga2b, Itga4, Itgb1, Itgb3, Jade1, Jak2, Jpt2, Kif20b, Kif2a, Klhl24, Kntc1, Kpnb1, Larp4b, Lars2, Lcp1,
Lgals9, Lig1, Lnpep, Lratd2, Lrrc58, Lrrcc1, Macf1, Maf1, Mapk6, Mbnl3, Mbtd1, Mcm2, Mcm3, Mcm4, Mcm5, Mcm6, Mcm7, Med12l, Mga, Mib1, Mki67, Mndal, Mpo, Msh2, Msh6,
Msn, mt-Co1, mt-Cytb, mt-Nd1, mt-Nd2, mt-Nd4, mt-Nd5, mt-Nd6, Mthfd1l, Mtmr9, Muc13, Myb, Mycbp2, Myh10, Myh9, N4bp2, Naa50, Nap1l1, Nasp, Ncapd3, Ncapg2, Nceh1, Ncoa7, Ndrg1, Nedd4,
Nek7, Nfatc3, Nin, Nipbl, Noct, Npm1, Nr2c2, Nrip1, Nsd1, Nsd2, Nsun2, Nucleolin, Nup155, Nup205, Oas2, Oxct1, Pa2g4, Pabpc1, Paics, Parp14, Parp9, Pbrm1, Pcm1, Pcna, Pde3b,
Pdgfrb, Pdha1, Pds5a, Pds5b, Pecam1, Pgk1, Pgm2l1, Phf20, Phip, Pik3cg, Pik3r1, Pitpnb, Plac8, Plp2, Pnp, Pole3, Prdx1, Prpf40a, Psat1, Psip1, Ptbp3, Ptma, Ptprj, Pttg1ip, Pum2,
Purb, Qser1, Rab3gap1, Rack1, Rad51, Ralgps2, Ranbp2, Rap1b, Rasa1, Rb1cc1, Rbbp4, Rbm3, Rc3h1, Rcsd1, Rdx, Rfc1, Rfwd3, Rfx7, Rgs18, Rif1, Rlf, Rlim, Rmnd5a, Rnf168, Rnf213,
Rock1, Rpa1, Rpl10a-ps1, Rpl14-ps1, Rpl15-ps3, Rpl19, Rpl23a-ps3, Rpl3, Rpl3-ps1, Rpl31, Rpl34, Rpl36a, Rpl39-ps1, Rpl4, Rps11, Rps12, Rps13-ps1, Rps15a, Rps16-ps2, Rps17, Rps18, Rps2-ps10, Rps23-ps1, Rps24, Rps25,
Rps27a, Rps3, Rps3a1, Rps3a2, Rps3a3, Rps4x, Rps6, Rps6-ps4, Rps6ka3, Rpsa, Rpsa-ps10, Rrm1, Rsl1d1, Rtn3, Rtp4, Samd9l, Scarb2, Sel1l, Sell, Serpina3g, Setd2, Setx, Sft2d2, Sgip1, Sh3glb1,
Slbp, Slc15a2, Slc22a3, Slc2a3, Slc38a1, Slc38a6, Slfn9, Smarcc1, Smc1a, Smc3, Smc4, Smc6, Smchd1, Smg1, Snrnp200, Socs2, Sod1, Sptan1, Sptbn1, Ssh2, Ssrp1, St14, St6galnac2, Stag2, Stard4,
Stmn1, Stxbp5, Supt16, Suz12, Syne2, Tab2, Tcp1, Tespa1, Tet1, Tfdp2, Tgfbr3, Tgoln1, Tgtp1, Tgtp2, Timeless, Tm9sf3, Tmem245, Tmx1, Tnpo1, Tomm20, Topbp1, Tpi1, Tpm3, Tpr, Trim25,
Trim30a, Trim56, Trip12, Trpm7, Ttc3, Ttc7, Tuba1b, Tuba4a, Tubb5, Tut4, Ubc, Ubn1, Ubr7, Uhmk1, Uhrf1, Usp1, Usp34, Usp37, Usp49, Usp54, Usp9x, Vim, Vps13a, Vps35, Wdhd1,
Wls, Wnk1, Xaf1, Xiap, Xpo1, Xpo7, Ybx1, Ywhaz, Zc3h7b, Zc3hav1, Zdhhc21, Zdhhc3, Zfand5, Zfp266, Zfp617, Zfp704, Zhx1, Zkscan1, Zfp106, Zfp148, Zfp292, Zzz3
